Gene set: LJP008 HEPG2 24H-GSK-J4-10
Species: Homo sapiens
Database: Enrichr library LINCS L1000 Chem Pert
Set type: genes differentially expressed after treatment with a drug or compound
Resource: https://clue.io/

Up-regulated or higher (34):
- SLC7A1 (solute carrier family 7 member 1)
- ECM1 (extracellular matrix protein 1)
- MMP12 (matrix metallopeptidase 12)
- SLC7A11 (solute carrier family 7 member 11)
- PHLDA1 (pleckstrin homology like domain family A member 1)
- MME (membrane metalloendopeptidase)
- GDF15 (growth differentiation factor 15)
- EPCAM (epithelial cell adhesion molecule)
- ALDOA (aldolase, fructose-bisphosphate A)
- CYP4B1 (cytochrome P450 family 4 subfamily B member 1)
- ENO2 (enolase 2)
- FBN2 (fibrillin 2)
- CHGB (chromogranin B)
- VAT1 (vesicle amine transport 1)
- QPCT (glutaminyl-peptide cyclotransferase)
- SQSTM1 (sequestosome 1)
- PHGDH (phosphoglycerate dehydrogenase)
- KRT19 (keratin 19)
- CD9 (CD9 molecule)
- OLFM4 (olfactomedin 4)
- GPC4 (glypican 4)
- MICAL2 (microtubule associated monooxygenase, calponin and LIM domain containing 2)
- TFPI2 (tissue factor pathway inhibitor 2)
- THBS2 (thrombospondin 2)
- STXBP1 (syntaxin binding protein 1)
- TPM1 (tropomyosin 1)
- COL5A1 (collagen type V alpha 1 chain)
- SLC1A4 (solute carrier family 1 member 4)
- MMP10 (matrix metallopeptidase 10)
- PSPH (phosphoserine phosphatase)
- CDKN1C (cyclin dependent kinase inhibitor 1C)
- AUTS2 (activator of transcription and developmental regulator AUTS2)
- PPARD (peroxisome proliferator activated receptor delta)
- JADE2 (jade family PHD finger 2)

Down-regulated or lower (35):
MSMO1, CD59, UCP2, CAV2, SGK1, DEFB1, ITIH3, FOSB, CYCS, MNDA, CFH, EIF5, FCER1A, ADI1, H2BC8, FGF13, NR1H2, LIMCH1, FGL2, PPP1R3C, NSDHL, IL13RA2, CX3CR1, TPD52, SLPI,
KLF4, CSTA, DHRS2, OPN3, ZNF185, PXMP2, NMU, SERPINA3, DPYD, IVNS1ABP
